tetracycline-2080
Homo sapiens, Harmonizome dataset CMAP Signatures of Differentially Expressed Genes for Small Molecules

Set type: small molecule perturbation
Association: gene-small molecule associations by differential expression of gene following small molecule perturbation
Measurement: gene expression by microarray

Increased expression (99):
- ABCA3 (ATP binding cassette subfamily A member 3)
- ACAD10 (acyl-CoA dehydrogenase family member 10)
- ANK3 (ankyrin 3)
- AP3S2 (adaptor related protein complex 3 subunit sigma 2)
- ARHGEF12 (Rho guanine nucleotide exchange factor 12)
- ATP11A (ATPase phospholipid transporting 11A)
- ATP2C2 (ATPase secretory pathway Ca2+ transporting 2)
- BACH2 (BACH transcriptional regulator 2)
- BATF3 (basic leucine zipper ATF-like transcription factor 3)
- BMP4 (bone morphogenetic protein 4)
- BRD3OS (BRD3 opposite strand)
- CHD1L (chromodomain helicase DNA binding protein 1 like)
- CISH (cytokine inducible SH2 containing protein)
- CNOT4 (CCR4-NOT transcription complex subunit 4)
- CREM (cAMP responsive element modulator)
- CRYGD (crystallin gamma D)
- DNAJA4 (DnaJ heat shock protein family (Hsp40) member A4)
- DUSP2 (dual specificity phosphatase 2)
- EFNA3 (ephrin A3)
- EHD1 (EH domain containing 1)
- EPS8L1 (EPS8 signaling adaptor L1)
- ERCC5 (ERCC excision repair 5, endonuclease)
- ERN2 (endoplasmic reticulum to nucleus signaling 2)
- FCMR (Fc mu receptor)
- FNBP1 (formin binding protein 1)
- GLRB (glycine receptor beta)
- GLS2 (glutaminase 2)
- GNA13 (G protein subunit alpha 13)
- GOLGA1 (golgin A1)
- GOSR2 (golgi SNAP receptor complex member 2)
- GPSM3 (G protein signaling modulator 3)
- GRK2 (G protein-coupled receptor kinase 2)
- HHEX (hematopoietically expressed homeobox)
- HOMER3 (homer scaffold protein 3)
- HOXA4 (homeobox A4)
- HPS4 (HPS4 biogenesis of lysosomal organelles complex 3 subunit 2)
- HSD17B8 (hydroxysteroid 17-beta dehydrogenase 8)
- IKZF5 (IKAROS family zinc finger 5)
- IL27RA (interleukin 27 receptor subunit alpha)
- IL32 (interleukin 32)
- INHBA (inhibin subunit beta A)
- INPP4A (inositol polyphosphate-4-phosphatase type I A)
- KCTD14 (potassium channel tetramerization domain containing 14)
- KDELR3 (KDEL endoplasmic reticulum protein retention receptor 3)
- KDM6A (lysine demethylase 6A)
- KIFC3 (kinesin family member C3)
- KRT17 (keratin 17)
- LAMP1 (lysosome associated membrane protein 1)
- LMAN1 (lectin, mannose binding 1)
- LRRFIP1 (LRR binding FLII interacting protein 1)
- MBTPS2 (membrane bound transcription factor peptidase, site 2)
- MCCC2 (methylcrotonyl-CoA carboxylase subunit 2)
- MCL1 (MCL1 apoptosis regulator, BCL2 family member)
- MFN2 (mitofusin 2)
- MTM1 (myotubularin 1)
- MYCL (MYCL proto-oncogene, bHLH transcription factor)
- NADK (NAD kinase)
- NSD2 (nuclear receptor binding SET domain protein 2)
- OXLD1 (oxidoreductase like domain containing 1)
- PAK1 (p21 (RAC1) activated kinase 1)
- PCOLCE (procollagen C-endopeptidase enhancer)
- PDS5A (PDS5 cohesin associated factor A)
- PGP (phosphoglycolate phosphatase)
- PGPEP1 (pyroglutamyl-peptidase I)
- PHC1 (polyhomeotic homolog 1)
- PLEKHF1 (pleckstrin homology and FYVE domain containing 1)
- PLEKHM1 (pleckstrin homology and RUN domain containing M1)
- PODNL1 (podocan like 1)
- PPIL2 (peptidylprolyl isomerase like 2)
- PRKAG2 (protein kinase AMP-activated non-catalytic subunit gamma 2)
- PTPN1 (protein tyrosine phosphatase non-receptor type 1)
- RAPGEF5 (Rap guanine nucleotide exchange factor 5)
- RBM19 (RNA binding motif protein 19)
- RBMS2 (RNA binding motif single stranded interacting protein 2)
- RNF126P1 (ring finger protein 126 pseudogene 1)
- RPL23AP32 (ribosomal protein L23a pseudogene 32)
- RTEL1 (regulator of telomere elongation helicase 1)
- SCAPER (S-phase cyclin A associated protein in the ER)
- SCUBE3 (signal peptide, CUB domain and EGF like domain containing 3)
- SEM1 (SEM1 26S proteasome subunit)
- SLC30A5 (solute carrier family 30 member 5)
- SMAD5 (SMAD family member 5)
- SNCA (synuclein alpha)
- SOX12 (SRY-box transcription factor 12)
- STON1 (stonin 1)
- TFEB (transcription factor EB)
- TLN2 (talin 2)
- TMEM120B (transmembrane protein 120B)
- TRIM23 (tripartite motif containing 23)
- TRIM29 (tripartite motif containing 29)
- UAP1L1 (UDP-N-acetylglucosamine pyrophosphorylase 1 like 1)
- USB1 (U6 snRNA biogenesis phosphodiesterase 1)
- UTY (ubiquitously transcribed tetratricopeptide repeat containing, Y-linked)
- VDR (vitamin D receptor)
- VPS37A (VPS37A subunit of ESCRT-I)
- WDR1 (WD repeat domain 1)
- ZDHHC17 (zDHHC palmitoyltransferase 17)
- ZNF43 (zinc finger protein 43)
- ZNF609 (zinc finger protein 609)

Decreased expression (99):
- GPX4 (glutathione peroxidase 4)
- NALF1 (NALCN channel auxiliary factor 1)
- SH2D2A (SH2 domain containing 2A)
- PRRG4 (proline rich and Gla domain 4)
- VASP (vasodilator stimulated phosphoprotein)
- RBX1 (ring-box 1)
- DNAL4 (dynein axonemal light chain 4)
- KCNN4 (potassium calcium-activated channel subfamily N member 4)
- KDM7A (lysine demethylase 7A)
- CPEB1 (cytoplasmic polyadenylation element binding protein 1)
- TESK1 (testis associated actin remodelling kinase 1)
- KCTD7 (potassium channel tetramerization domain containing 7)
- P3H2 (prolyl 3-hydroxylase 2)
- ZCCHC8 (zinc finger CCHC-type containing 8)
- RAB33B (RAB33B, member RAS oncogene family)
- CAPN15 (calpain 15)
- SNPH (syntaphilin)
- IL17RA (interleukin 17 receptor A)
- LYRM1 (LYR motif containing 1)
- CINP (cyclin dependent kinase 2 interacting protein)
- DRC8 (dynein regulatory complex subunit 8)
- ATF7IP2 (activating transcription factor 7 interacting protein 2)
- SLC2A6 (solute carrier family 2 member 6)
- SUPT3H (SPT3 homolog, SAGA and STAGA complex component)
- ALPK1 (alpha kinase 1)
- CAMK1 (calcium/calmodulin dependent protein kinase I)
- TNKS2 (tankyrase 2)
- BDNF (brain derived neurotrophic factor)
- CYC1 (cytochrome c1)
- PTK7 (protein tyrosine kinase 7 (inactive))
- IMPDH1 (inosine monophosphate dehydrogenase 1)
- BHLHE41 (basic helix-loop-helix family member e41)
- TOMM22 (translocase of outer mitochondrial membrane 22)
- HIRA (histone cell cycle regulator)
- CAPN5 (calpain 5)
- MANF (mesencephalic astrocyte derived neurotrophic factor)
- MON1B (MON1 vesicular trafficking associated B)
- MAP3K3 (mitogen-activated protein kinase kinase kinase 3)
- ZNF804A (zinc finger protein 804A)
- ZNF394 (zinc finger protein 394)
- FXN (frataxin)
- CDA (cytidine deaminase)
- RARS1 (arginyl-tRNA synthetase 1)
- PISD (phosphatidylserine decarboxylase)
- TLN1 (talin 1)
- AAAS (aladin WD repeat nucleoporin)
- RPS6KA1 (ribosomal protein S6 kinase A1)
- ZNF8 (zinc finger protein 8)
- RPS21 (ribosomal protein S21)
- H3C8 (H3 clustered histone 8)
- C3orf52 (chromosome 3 open reading frame 52)
- PSKH1 (protein serine kinase H1)
- IRF2BP1 (interferon regulatory factor 2 binding protein 1)
- CHST10 (carbohydrate sulfotransferase 10)
- AFAP1 (actin filament associated protein 1)
- KIAA1549L (KIAA1549 like)
- NCS1 (neuronal calcium sensor 1)
- FLCN (folliculin)
- MAFG (MAF bZIP transcription factor G)
- COLGALT1 (collagen beta(1-O)galactosyltransferase 1)
- ENTPD6 (ectonucleoside triphosphate diphosphohydrolase 6)
- POLR2F (RNA polymerase II, I and III subunit F)
- LINS1 (lines homolog 1)
- HMOX1 (heme oxygenase 1)
- ITGB2 (integrin subunit beta 2)
- CNGB3 (cyclic nucleotide gated channel subunit beta 3)
- MSL2 (MSL complex subunit 2)
- TPK1 (thiamin pyrophosphokinase 1)
- BRAF (B-Raf proto-oncogene, serine/threonine kinase)
- PPP4R3B (protein phosphatase 4 regulatory subunit 3B)
- PEX26 (peroxisomal biogenesis factor 26)
- ISL1 (ISL LIM homeobox 1)
- FAAP24 (FA core complex associated protein 24)
- VKORC1 (vitamin K epoxide reductase complex subunit 1)
- PRKAB2 (protein kinase AMP-activated non-catalytic subunit beta 2)
- CLCN5 (Cl-/H+ antiporter 5)
- ZBTB3 (zinc finger and BTB domain containing 3)
- ZNF574 (zinc finger protein 574)
- SNHG20 (small nucleolar RNA host gene 20)
- TSKU (tsukushi, small leucine rich proteoglycan)
- MYL12A (myosin light chain 12A)
- FBP1 (fructose-bisphosphatase 1)
- MAD1L1 (mitotic arrest deficient 1 like 1)
- PDGFRL (platelet derived growth factor receptor like)
- WNT5B (Wnt family member 5B)
- CNKSR1 (connector enhancer of kinase suppressor of Ras 1)
- DDX60 (DExD/H-box helicase 60)
- PKD1L1-AS1 (PKD1L1 antisense RNA 1)
- DNAJC28 (DnaJ heat shock protein family (Hsp40) member C28)
- ANKRD40 (ankyrin repeat domain 40)
- NGF (nerve growth factor)
- KDM5C (lysine demethylase 5C)
- ATP8B1 (ATPase phospholipid transporting 8B1)
- POLM (DNA polymerase mu)
- FBXO2 (F-box protein 2)
- ACYP2 (acylphosphatase 2)
- EGF (epidermal growth factor)
- BMERB1 (bMERB domain containing 1)
- MTHFD2L (methylenetetrahydrofolate dehydrogenase (NADP+ dependent) 2 like)
